Organism: Homo sapiens
Source: Harmonizome dataset LINCS L1000 CMAP CRISPR Knockout Consensus Signatures
Set type: gene perturbation
Association: gene-gene associations by differential expression of gene A following perturbation of gene B
Measurement: gene expression by L1000 assay

Increased expression (250):
IFI27, MX1, SEMA3C, TXNDC9, NEFH, TGFBI, ROBO1, SPOCK1, NVL, CMAHP, IFIT1, BASP1, ADI1, PCP4, IFI44L, NEBL, LAMP3, CYP4B1, GPRC5A, IL1R1, IFI44, AMIGO2, EGFL6, CD55, ADIRF,
KRT7, TCIM, MAL, COBLL1, ARNT2, ISG15, IGFBP5, FBLN1, CEACAM6, GPC4, TGM2, ASS1, GULP1, MX2, ANOS1, SELENBP1, FLRT3, IRF9, UBE2L6, TFPI2, SERPINF1, TRIM22, EDNRA, ARG2, SYT17,
COL4A5, GREM1, TSPAN1, RIN2, CDKN1A, MAOA, GPNMB, VEGFA, EMX2, SHC1, CEMIP, LGALS3BP, LMO3, CHN2, CADM1, INHBA, ACP3, MT1G, XPO7, ALOX15B, OAS1, ADAMTS1, AOPEP, C14orf132, GRB7,
RAI2, ZNF185, DIPK1A, DNAJC12, TOX3, PTPRO, SCGB1A1, LOXL2, ZNF589, HERC6, MT1M, CHGB, CXCL10, INHBB, CTSC, AKR1C2, MIR22HG, BPHL, BCAT2, CCNG2, CXADR, SEMA5A, OSBPL10, HSD17B6, TMC5,
OAS2, NXN, LPXN, MSMB, NEDD9, HBB, DENND1B, UCHL1, RARRES2, HSPA6, ZBED2, DACH1, CYB5A, FKBP4, CXCL9, CTSH, IFI6, CD86, AOC3, PLP2, SEMA3A, EMP2, CLGN, MMP10, TNS1,
CFB, LXN, STAT6, ERCC1, FBP1, MID1, BTG2, PDGFC, SYT1, STK39, MME, NBEA, FN1, S100A2, HCRT, ITGA3, FAM13A, CD9, TSC22D1, CNPY3, TBC1D9, PDZRN3, BCHE, LRP4, PSAP,
TPM2, TNFRSF10B, PPP1R3C, NDRG1, SARS1, YPEL5, FAM114A1, EVC, RSAD2, RAB11FIP2, TMEM176B, LIMCH1, AOX1, DEGS1, NDNF, SLC7A8, MLPH, SCNN1A, SERPINB6, ISG20, ACKR3, KLK2, CACNA2D2, VEGFC, PTGS2,
FOXA1, CCL18, TBC1D8, SDC1, VLDLR, CXCL11, SLC15A2, PDE4D, KLK3, PCLO, GJA1, IGF1, IDO1, GNG11, L1CAM, PAN2, ITIH5, SFTPA2, CXCL13, GLRX, MET, FHOD3, NPEPL1, SULF1, CD46,
NANS, USP18, GADD45A, MPDZ, GM2A, NOX4, LIMK2, TACC2, ST6GALNAC2, PLCL1, HOXB6, SERPINB8, ADGRF5, ACKR1, PALLD, FOSL2, IL6, SP110, COL5A2, AHNAK2, CDC42EP3, DAAM1, AKR1C1, VSNL1, HOXD1,
PRAME, PFKP, IFIH1, CDH6, PITPNC1, TMEM100, SP100, PLN, ZFYVE26, HLA-DRA, MAP4K4, DDIT3, SPARCL1, SEMA4C, SNAP25, GALNT14, COL7A1, PPL, SNHG32, SLC25A12, TNIP1, CRYM, STON1, HLA-DPA1, MXI1

Decreased expression (249):
FABP7, DLK1, FGFR3, NFKBIE, CASP10, MEF2C, ITM2A, LTF, NHERF1, SIRT3, CHP1, LAPTM4B, GABRP, IKBKE, PODXL, SFRP1, H2AX, PRKCB, PITX3, MSX1, DKK1, KRT19, CHI3L1, MAGEA3, ADD3,
PEG3, HSD17B2, KLF2, VNN1, ENC1, RCAN1, DGKZ, APOB, F2R, CYBA, APOA2, SERPINA1, HNRNPL, TCN1, GSTA1, TMEM38B, METRN, SUB1, FCGBP, CTSG, MARCKSL1, COL6A2, IKZF1, ANXA10, TFF2,
F2RL1, UGCG, CRISP3, TLCD3A, ALB, MYBL1, MMP9, GATM, MYBPC1, PDZK1IP1, HOXC6, AGT, PROM1, AFP, BLTP2, PADI2, HP, ENG, NES, ROPN1B, NUTF2, MSL2, AKR1B10, BBOX1, WEE1,
MAGEA12, IQGAP2, KRAS, ABHD17A, SPIN1, TTYH1, GPRC5B, NTRK2, EHHADH, PDP1, LY6D, APOA1, BEX3, SLC25A13, LMNB2, PRKDC, CDCA4, CASP2, PRR7, IGF2BP3, MYH2, CHPT1, LCN2, GLTP, NKX2-2,
ICAM2, IFITM2, TAGLN, NRN1, BIN1, STT3A, PAPSS1, NCAPD2, TYRO3, F3, RCN2, IGHMBP2, ENOPH1, RAP2A, SOX10, ANO1, UGT2B28, ITGA6, NUSAP1, SCRG1, ANP32E, TTR, SERPINE2, ASCL1, HAS2,
GALNT1, MAPT, SI, CTR9, DBF4, UBE2S, MAP7, SPRY2, SPINK2, MYL1, RAB14, DNPH1, NLRP2, MRPS30, UGT2B15, TM4SF4, AHSG, GALNT3, APOC3, CA2, RBBP8, H1-10, ELANE, LSM5, GRK2,
TNNI2, PSRC1, SLC37A4, DAPK1, POLR2L, MSL1, RRAGD, MRPL23, TYMS, MTTP, FGB, GLG1, MSANTD2, PDZK1, NAA15, MXRA7, ZNF91, PRTN3, SPINK1, MYO6, NDUFC1, RNF141, NAP1L4, VTCN1, PMP2,
FAM3C, SKP2, NIP7, CDK9, BAALC, RRS1, RDX, HMGB1, ACTA1, MYL2, CEP55, AZU1, E2F2, CHD7, MIA, OIP5, PNMA2, PSTPIP2, TMEM106B, CDA, MAN2A1, NFAT5, YWHAB, FAM30A, PAX6,
IRX5, ERG, SLN, TRIM44, MUC5B, CDK2AP1, OAZ1, KAZN, NFATC1, ACTB, LSM12, CYCS, GPR88, CTNNB1, HRAS, JMJD6, MGAT4B, EIF3F, ANKRD11, DGAT1, TPM3, IGFBP1, IPO5, PDE4DIP, DLX5,
SEH1L, DHRS11, FMO2, TNNC1, RAB2A, KPNA2, ZBTB38, PLPP2, ZBTB43, ALDH3B2, EREG, DHRS2, HMGCS2, DNMT3B, CDCA3, PTGDR, PACSIN3, BEX1, CD48, CSRP3, NDUFS7, RNF128, CLEC11A, ARPC5L

Gene set: HSP90B1
heat shock protein 90kDa beta (Grp94), member 1. This gene encodes a member of a family of adenosine triphosphate(ATP)-metabolizing molecular chaperones with roles in stabilizing and folding other proteins. The encoded protein is localized to melanosomes and the endoplasmic reticulum. Expression of this protein is associated with a variety of pathogenic states, including tumor formation. There is a microRNA gene located within the 5' exon of this gene. There are pseudogenes for this gene on chromosomes 1 and 15. [provided by RefSeq, Aug 2012] (NCBI Entrez Gene Database, 7184)
Link: https://ncbi.nlm.nih.gov/gene/7184
